Organism: Mus musculus
Source: Enrichr library HDSigDB Mouse 2021
Set type: gene signatures collected for Huntington's disease research
Resource: https://www.hdinhd.org/

Genes (912):
Rhoh, Gak, Commd10, Syt9, Srrt, Hsd3b7, Tmem130, Dock1, Ndufaf4, Mageh1, Oga, Wrn, Map7d2, Cby1, Fem1a, Haus2, Maob, Scyl2, Pdcd6ip, Nr4a3, Bco2, Mcemp1, Afdn, Nipa2, Mdh1,
Bud23, H3c14, Nkain1, Ssna1, Sdhb, Lynx1, Snrpd3, Slc40a1, Gabra2, Nfkbiz, Bbox1, Hmgn5, Slc2a5, Kdelr1, Tbc1d9, Aldh1a3, Fsip1, Syt10, Hipk3, Mphosph6, Rmi1, Cenpv, Trmt44, Cmpk1, Asns,
Tmem135, Glce, Rims1, Antxr1, Snapc2, Stx8, Zfand6, Dhrs4, Tmem50a, Rwdd2a, Rgs1, Smg9, Tlr6, Tmem176a, Ccs, Prkn, Map1a, Slc25a3, Ccdc167, Slc35b3, Banf1, Dnase1l1, Abhd14b, Pradc1, Pcm1,
Cct8, Pdxdc1, Atad3a, Tril, Smarcb1, Lamtor1, Mplkipl1, Pik3ca, Rnf111, Rtl8a, Aven, Gria4, Socs7, Pak2, Naalad2, Tia1, Dcx, Itgav, Rab5if, Polm, Yipf2, Mad2l1bp, Lzts2, Plekhj1, Elovl2,
Cpxm2, Ranbp3, Gal3st1, Fbxl6, Eola1, Map2k2, Dnaaf1, Rad1, Rsl24d1, Ngrn, Trim23, Shisa5, Bcdin3d, Desi1, Nuf2, Vps13c, Stard3nl, Nxt2, S1pr3, Sh3gl3, Ap1m2, Nup160, Aif1l, Trim39, Fbxw5,
Chst11, Serpine2, Ern1, Rmdn1, Det1, Tekt1, Tsg101, Pdhx, Fbxo44, Chaf1a, Filip1l, Gsta13, Nr2c2ap, Rad18, Dbn1, Rangap1, Dusp28, Odf2, Otof, Bcl11a, Krcc1, Spag6l, Tnni1, B4galt4, Cdc42bpa,
Cdca7, Socs4, Emc6, Lamp2, Filip1, Gmcl1, Flvcr2, Gria3, Cdc42ep3, Kcnn1, Hspa12a, Txndc17, Tardbp, Cbx3, Slc6a3, Lhfpl3, Cdc45, Spatc1l, Mrm1, Rab36, Prxl2c, Pign, Osbpl3, Clip1, Trpc5,
Rps16, Samd8, Brwd3, Deaf1, Elob, Pacrg, Msh6, Sh3rf1, Sh3bp1, Ing5, Msl3, Malsu1, Pak6, Kif9, Pygl, B9d1, Eps15, Erbin, Hspe1-rs1, Cfap184, Mink1, Commd9, Srebf1, St3gal5, Fez1,
Rpl23, Rgs3, Acsl1, Ptprn2, Cx3cr1, Pold4, B3galt4, Tbc1d8, Zbtb43, Gabbr1, Hnrnpll, Polr3k, Diaph3, Cdipt, Nudt16, Synj2, Rad51c, Cenph, Loxl3, Slurp2, Cfl1, Fbp2, Cdh23, Mllt1, Pomgnt1,
Mapk3, Diras1, Rpl13a, Smad9, Wdr75, Vamp5, Tspan31, Fbp1, Stk32b, Cnp, Erc1, Emc9, Abt1, Pabpc4, Pacrgl, Fxn, Elp1, Pef1, Tmem128, Tceal1, Prss23, Taf4b, Fads3, Pard6g, Lrch4,
Chic2, Caly, Usp21, Cyb561d2, Pcna, Rab30, Cfl2, Ndufc1, Gtf3c6, Lnx2, Krt81, Lysmd3, Inpp5e, Polr1d, Ykt6, Oxr1, Efemp2, Nat1, Acvrl1, Nop58, Xpnpep1, Nectin3, Arl3, Acvr1b, Polg2,
H3c13, Prmt1, Tmem208, Otud1, Tacc3, Tsc1, Cul3, Msrb1, C1qa, Mcrip2, Trnt1, Gnpda1, Rnf114, Hs6st2, Sec31a, Gapdhrt2, Usp18, Emcn, Krt5, Fip1l1, Stam, Serinc3, Dcps, Setbp1, Srp19,
Klhdc7a, Pmepa1, Pgk1, Ormdl2, Mrps27, Cmtm6, Adprh, Arl6, Mapkapk5, Rap2b, Epb41l3, Comp, Rbms1, Gbgt1, Suclg2, Tlr2, Meltf, Hnrnpk, Pdf, Spast, Gpn3, Timeless, Tro, Slc30a3, Obscn,
Asf1a, Smc3, L2hgdh, Fkbp7, Elf2, Tob2, Marchf7, Sack1d, Chaf1b, Dctn5, Ptdss2, Herc6, Smpd2, Fiz1, Acadvl, Krt16, Gng12, Atg3, Cbx8, Csnk1a1, Shisa4, Psmg1, Fah, Ufc1, Tor1aip2,
S100a14, Tmem150a, Cfap97d1, Fgfr1op2, Sh3bp5, Rab18, Bzw2, Ppid, Mrpl34, Slc22a5, Mrpl35, Taf7, Ube2j1, Tvp23b, Zmynd10, Ociad2, Plekhb2, Stk4, Nme4, Mau2, Leprotl1, Marchf8, Irgq, Cdkn2aip, Prr15,
Snx12, Gk2, Tulp1, Pls3, Exo5, Gng13, Tfrc, Dlat, Bloc1s6, Tulp3, Mustn1, Ergic2, Ppbp, Il1rapl2, Btk, Dgke, C1galt1c1, Syn2, Timm44, Cd302, Nipsnap2, Elovl7, Ube2l6, Pcbp3, Mfap3,
Noc2l, Mug5, Tbc1d25, Ngb, Ggt5, Dnajc6, Dynlrb2, Pinx1, St7, Zdhhc6, Dstn, Itfg1, Elmo1, Nkx6-2, Lrrc57, Orc1, Cacng5, Glrx, Plekha7, Calcrl, Thap11, Ralgapb, Rnf115, Foxp4, Ddb1,
Naa16, Sv2a, Bhlhe40, Rarres2, Cmtm7, Ank3, Vps13a, Prdx3, Epn3, Snrnp48, Nek8, Pcdhb2, Pfn1, Adarb2, Chst1, Them4, Ypel1, Uevld, Plekha3, Ik, Rab33a, Sephs1, Yipf3, Pold3, Purb,
Hic2, Fto, Son, Rhobtb1, Srfbp1, Tbc1d15, Ptpmt1, Clnk, Srd5a3, Nsfl1c, Tdp2, Napg, Nufip1, Psme1, Plcl1, Cse1l, Usp46, Bcat1, Suv39h2, Tmem179b, Klhl20, Bin3, Mtch2, Pdcd11, Med30,
Sppl3, Vat1, Elp4, Zcchc17, Rabep1, Oxsr1, Patz1, Cyp39a1, Atpsckmt, Add3, Arhgap12, Lypd6b, Pex11a, Rad9a, Anln, Sgms2, Asb3, Atp6ap1, Arc, Haus8, Oma1, Npas3, Thumpd2, Plekhg2, Megf9,
Hmgn3, Rpn2, Ctnnbip1, Ube2e2, Tbc1d31, Ctnnbl1, Sqor, Rfxank, Scrn3, Cfap45, Tcf12, Tpgs2, Cnnm2, Ldb3, Ms4a7, Mapk8ip3, Mmachc, Bhlhe41, Birc6, Tnrc6c, Fubp1, Setd6, Dbt, Bicc1, Metap2,
Drg2, Glod4, Dnal1, Cand1, Alkbh4, Zbtb8os, Klk1b3, Rps10, Smarca4, Polk, Stxbp3, Aen, Bex1, Pak1, Mlf1, Pcdhb16, Pik3r5, Eps8l2, Nipal1, Rwdd2b, Pgp, Lgalsl2, Rpa1, Srsf10, Inpp4a,
Crlf1, Dusp10, Ube2t, Anpep, Bcl9, Pclaf, Fhl3, Clta, Nudt22, Nek3, Dcun1d5, Chn2, Babam1, Tpra1, Kif14, Dut, Gstm2, Rlim, Pum1, Tmem120a, Glmn, Efhd1, Elf4, Ramp1, Chrm2,
Ptbp3, Sms, Znhit3, Rita1, Nsa2, Pdcd7, Gmeb2, Pon2, Atp6ap2, Vsnl1, Med29, Pard6a, Grb14, Amfr, Fbxo25, Rcl1, Sh2b1, Rtn4rl1, Eif2s1, Cep89, Tmed10, Ezh1, Ndufa12, Gatd1, Ly6g6e,
Helb, Rbmxl1, Slc25a14, Fnbp1, Senp8, Txnrd1, Cln5, Olig1, Mtarc2, Wrap73, Ehbp1l1, Zbtb32, Atg12, Foxo1, Usp16, Lsm4, Eci3, Moap1, Tmem98, Timm8b, Fhit, St13, Nts, Vta1, Paqr8,
Psme3, Dyrk1b, Plpp2, Taldo1, Ttc38, Mfsd2a, Utp23, Olr1, Cacnb3, Garre1, Krt83, Cilk1, Zc3h7b, Utp3, Lonrf3, Rbmxl2, Sde2, Pts, Cdh20, Knop1, Pigb, Rab5b, Nucb2, Abtb1, Dctn3,
Ate1, Erp29, Poc5, Sgpl1, Wdr53, Fgf1, Snx24, Galnt12, Phf1, Smagp, Ttc32, Grtp1, Itgb3bp, Mgme1, Sacs, Mmp16, Padi4, Eif2a, Gstz1, Chrm3, Psmc5, Klf13, Flot2, Fryl, Slc7a7,
Khdrbs2, Tgfbr2, Maf1, Ttpa, Zfand2a, Mid2, Sufu, Cep97, Impdh1, Rrp15, Prpf6, Fam114a2, Pon1, Chrnb2, Metap1d, Epm2a, Cdh22, Ric8a, Foxo4, Esrra, Sgk1, Trim11, Dgat2, Cbx1, Git2,
Drc8, Hexa, B4galt6, Srf, Agpat3, Cct7, Snx6, Dscam, Tmem214, Cdadc1, Rtraf, Wsb1, Snapc3, Pdzd8, Ylpm1, Armcx1, Cgas, Sec23a, Cd164, Aldh3a2, Mrnip, Tom1l2, Vstm2b, Ech1, Cert1,
Slc35a2, Map2k7, Ndufa7, Med24, Dcaf17, Usp11, Mcph1, Nedd4, Hhip, Ccdc66, Ropn1l, Stag1, Snph, Rhoj, Entpd2, Cers4, Plcg2, Uba6, Ank2, Rtca, Glg1, Mettl15, Syt11, Tmem47, Hebp2,
Uqcc1, Ilk, Cyb5r1, mt-Atp8, Kcnip3, Slc19a2, Vdac2, Pcgf6, Rpl31, Asic2, Pus3, St6galnac4, Cpt1a, Smpx, Cav1, Ccdc71l, Mon2, Prrc2c, Gmeb1, Anapc11, Foxo3, Kynu, Pdk1, Sncaip, Zswim9,
Coa8, Cradd, Prdx1, Gfap, Orc6, Med20, Cdc37l1, Kyat1, Mtif3, Prr5, Dpf1, Atp1b3, Rtp4, Tesk2, Pole3, Ankrd39, Asf1b, Polr3h, Crat, Med18, Adat1, Ifrd2, Clec4e, Rnase4, Mx2,
Clip3, Ebag9, Plbd2, Itsn1, Tlcd1, Pttg1, Dnajb7, Fbxw4, Slc25a4, Twsg1, Syngr3, Ndc80, Commd5, Kdelr2, Mpc2, Mbnl2, Bap1, Cep112, Islr, Gltp, Dtwd1, Smim20, Aig1, Ctdspl2, Bex6,
Dram1, Stk24, Rnft1, Ncaph, Eif5a, Haus5, Spef1, Tnfsf9, Rgcc, Tmf1, Tsc22d3, Zdhhc7, Dcph1, Rab8a, Clec7a, Baat, Macf1, Necab3, Rab26, Elovl6, Anapc1, Nfkbia, Cxcl14, Zcchc12, Cab39l,
Celf2, B4galt5, AW551984, Rpl6, Rnf138rt1, Otud7b, Timm50, Calcoco1, Ppfia1, Cxxc1, Reck, Plp1, Pi4k2a, Dazap2, Cib1, Pfdn6, Sec61g, Nusap1, Arcn1, Arhgef7, Coq8a, Ecel1, Castor1, Pdzd4, Adam22,
Gabrg1, Ube2r2, Klk6, Coasy, Gtf2ird2, Slc61a1, Cirsr, Far1, Cdc20, Cdyl2, Bach1, Ccnyl1, Mthfs, Med21, Bmerb1, Uchl5, Golt1a, Fkbp11, St6galnac3, Mpdu1, Ormdl1, B3galt5, Agtrap, Flywch2, Inip,
Wwtr1, Plekha1, Dolpp1, Mmadhc, Myo1d, Numa1, Ndrg3, Msantd3, Gnas, Pou3f3, Usp47, Slc22a4

Gene list: Up-regulated Soluble Proteins In Striatum Of 8 Wk R6/2 Mice PXD004973
